Gallic acid_LS 180
Homo sapiens, Harmonizome dataset Tahoe Therapeutics Tahoe 100M Perturbation Atlas

Gallic acid perturbation in LS 180 cell line (Tahoe Therapeutics)

Set type: drug perturbation
Association: gene-drug perturbation associations by differential expression of gene following drug perturbation
Measurement: gene expression by RNA-seq

Increased expression (100):
- FAT1 (FAT atypical cadherin 1)
- POTEF (POTE ankyrin domain family member F)
- VEGFA (vascular endothelial growth factor A)
- LMO7 (LIM domain 7)
- RPL3 (ribosomal protein L3)
- MUC6 (mucin 6, oligomeric mucus/gel-forming (gene/pseudogene))
- HSP90B1 (heat shock protein 90 beta family member 1)
- EEF2 (eukaryotic translation elongation factor 2)
- CALR (calreticulin)
- ACTG1 (actin gamma 1)
- RNF145 (ring finger protein 145)
- FTH1 (ferritin heavy chain 1)
- ENO2 (enolase 2)
- MED13 (mediator complex subunit 13)
- PCBP2 (poly(rC) binding protein 2)
- SFPQ (splicing factor proline and glutamine rich)
- CEMIP (cell migration inducing hyaluronidase 1)
- APLP2 (amyloid beta precursor like protein 2)
- PABPC1 (poly(A) binding protein cytoplasmic 1)
- P4HB (prolyl 4-hydroxylase subunit beta)
- HUWE1 (HECT, UBA and WWE domain containing E3 ubiquitin protein ligase 1)
- CENPF (centromere protein F)
- SRRM2 (serine/arginine repetitive matrix 2)
- PTMA (prothymosin alpha)
- SLK (STE20 like kinase)
- MCL1 (MCL1 apoptosis regulator, BCL2 family member)
- DSPP (dentin sialophosphoprotein)
- POLR2B (RNA polymerase II subunit B)
- MYH9 (myosin heavy chain 9)
- NPM1 (nucleophosmin 1)
- PTEN (phosphatase and tensin homolog)
- EIF4B (eukaryotic translation initiation factor 4B)
- ENO1 (enolase 1)
- EIF4G2 (eukaryotic translation initiation factor 4 gamma 2)
- HNRNPH1 (heterogeneous nuclear ribonucleoprotein H1)
- HNRNPA1 (heterogeneous nuclear ribonucleoprotein A1)
- ASPH (aspartate beta-hydroxylase)
- MYL6 (myosin light chain 6)
- USP6NL (USP6 N-terminal like)
- PDZD8 (PDZ domain containing 8)
- CTBP2 (C-terminal binding protein 2)
- HSPA9 (heat shock protein family A (Hsp70) member 9)
- BNIP3 (BCL2 interacting protein 3)
- LRCH1 (leucine rich repeats and calponin homology domain containing 1)
- RPLP2 (ribosomal protein lateral stalk subunit P2)
- CTNNB1 (catenin beta 1)
- DPY19L1 (dpy-19 like C-mannosyltransferase 1)
- DNAJC5 (DnaJ heat shock protein family (Hsp40) member C5)
- NCOR2 (nuclear receptor corepressor 2)
- TBC1D8 (TBC1 domain family member 8)
- ARHGAP42 (Rho GTPase activating protein 42)
- PPFIBP1 (PPFIB scaffold protein 1)
- EFNA5 (ephrin A5)
- SRSF11 (serine and arginine rich splicing factor 11)
- LUC7L3 (LUC7 like 3 pre-mRNA splicing factor)
- SPRED2 (sprouty related EVH1 domain containing 2)
- SRP54 (signal recognition particle 54)
- ATP2B1 (ATPase plasma membrane Ca2+ transporting 1)
- PNN (pinin, desmosome associated protein)
- TPM3 (tropomyosin 3)
- RPL36 (ribosomal protein L36)
- PCM1 (pericentriolar material 1)
- UBR4 (ubiquitin protein ligase E3 component n-recognin 4)
- NFAT5 (nuclear factor of activated T cells 5)
- PLEC (plectin)
- ZNF148 (zinc finger protein 148)
- ADARB1 (adenosine deaminase RNA specific B1)
- HYOU1 (hypoxia up-regulated 1)
- KRT8 (keratin 8)
- VIM (vimentin)
- EIF4A1 (eukaryotic translation initiation factor 4A1)
- LGR4 (leucine rich repeat containing G protein-coupled receptor 4)
- KTN1 (kinectin 1)
- SRSF4 (serine and arginine rich splicing factor 4)
- ITGA6 (integrin subunit alpha 6)
- SEC23A (SEC23 homolog A, COPII component)
- MUC5B (mucin 5B, oligomeric mucus/gel-forming)
- GPCPD1 (glycerophosphocholine phosphodiesterase 1)
- MUC13 (mucin 13, cell surface associated)
- TGFBR2 (transforming growth factor beta receptor 2)
- DNAJB6 (DnaJ heat shock protein family (Hsp40) member B6)
- PRRC2C (proline rich coiled-coil 2C)
- SEL1L (SEL1L adaptor subunit of SYVN1 ubiquitin ligase)
- TMF1 (TATA element modulatory factor 1)
- TOP2A (DNA topoisomerase II alpha)
- HNRNPR (heterogeneous nuclear ribonucleoprotein R)
- SREK1 (splicing regulatory glutamic acid and lysine rich protein 1)
- ITPR3 (inositol 1,4,5-trisphosphate receptor type 3)
- RELCH (RAB11 binding and LisH domain, coiled-coil and HEAT repeat containing)
- MINK1 (misshapen like kinase 1)
- CDH17 (cadherin 17)
- HNRNPDL (heterogeneous nuclear ribonucleoprotein D like)
- CKAP5 (cytoskeleton associated protein 5)
- SLC2A1 (solute carrier family 2 member 1)
- WNK1 (WNK lysine deficient protein kinase 1)
- MYO6 (myosin VI)
- COPA (coat protein complex I subunit alpha)
- RPS3 (ribosomal protein S3)
- KMT2D (lysine methyltransferase 2D)
- IQGAP3 (IQ motif containing GTPase activating protein 3)

Decreased expression (100):
- NPSR1 (neuropeptide S receptor 1)
- ATP1B1 (ATPase Na+/K+ transporting subunit beta 1)
- CD55 (CD55 molecule (Cromer blood group))
- TPT1 (tumor protein, translationally-controlled 1)
- VCL (vinculin)
- MYO1E (myosin IE)
- PIGR (polymeric immunoglobulin receptor)
- HSPA5 (heat shock protein family A (Hsp70) member 5)
- GAPDH (glyceraldehyde-3-phosphate dehydrogenase)
- ANTXR2 (ANTXR cell adhesion molecule 2)
- NALF1 (NALCN channel auxiliary factor 1)
- ANXA2 (annexin A2)
- TMSB10 (thymosin beta 10)
- ALCAM (activated leukocyte cell adhesion molecule)
- AGAP1 (ArfGAP with GTPase domain, ankyrin repeat and PH domain 1)
- GMDS (GDP-mannose 4,6-dehydratase)
- TPM4 (tropomyosin 4)
- PTPRK (protein tyrosine phosphatase receptor type K)
- HSP90AA1 (heat shock protein 90 alpha family class A member 1)
- GPRC5A (G protein-coupled receptor class C group 5 member A)
- GPHN (gephyrin)
- PATJ (PATJ crumbs cell polarity complex component)
- GREB1L (GREB1 like retinoic acid receptor coactivator)
- SLC35F3 (solute carrier family 35 member F3)
- GRIN2B (glutamate ionotropic receptor NMDA type subunit 2B)
- SLC5A3 (solute carrier family 5 member 3)
- FHIT (fragile histidine triad diadenosine triphosphatase)
- CCSER1 (coiled-coil serine rich protein 1)
- SLC7A11 (solute carrier family 7 member 11)
- PTPRB (protein tyrosine phosphatase receptor type B)
- GBE1 (1,4-alpha-glucan branching enzyme 1)
- PDLIM5 (PDZ and LIM domain 5)
- KLF6 (KLF transcription factor 6)
- GCC2 (GRIP and coiled-coil domain containing 2)
- PDE4D (phosphodiesterase 4D)
- MAML2 (mastermind like transcriptional coactivator 2)
- ONECUT3 (one cut homeobox 3)
- TAS2R14 (taste 2 receptor member 14)
- PALLD (palladin, cytoskeletal associated protein)
- IMMP2L (inner mitochondrial membrane peptidase subunit 2)
- RPLP0 (ribosomal protein lateral stalk subunit P0)
- PRELID2 (PRELI domain containing 2)
- LPP (LIM domain containing preferred translocation partner in lipoma)
- EPCAM (epithelial cell adhesion molecule)
- ARHGAP5 (Rho GTPase activating protein 5)
- DENND1A (DENN domain containing 1A)
- MBNL2 (muscleblind like splicing regulator 2)
- RIGI (RNA sensor RIG-I)
- MAML3 (mastermind like transcriptional coactivator 3)
- H1-0 (H1.0 linker histone)
- APBB2 (amyloid beta precursor protein binding family B member 2)
- CADPS (calcium dependent secretion activator)
- RPS24 (ribosomal protein S24)
- DIAPH2 (diaphanous related formin 2)
- GRB10 (growth factor receptor bound protein 10)
- PPARG (peroxisome proliferator activated receptor gamma)
- RPS6KA5 (ribosomal protein S6 kinase A5)
- BCKDHB (branched chain keto acid dehydrogenase E1 subunit beta)
- FERMT1 (FERM domain containing kindlin 1)
- DLGAP1 (DLG associated protein 1)
- KLF5 (KLF transcription factor 5)
- S100A6 (S100 calcium binding protein A6)
- AGR2 (anterior gradient 2, protein disulphide isomerase family member)
- GNB1 (G protein subunit beta 1)
- POF1B (POF1B actin binding protein)
- BIRC6 (baculoviral IAP repeat containing 6)
- RTN3 (reticulon 3)
- ERRFI1 (ERBB receptor feedback inhibitor 1)
- ERO1A (endoplasmic reticulum oxidoreductase 1 alpha)
- RPL34 (ribosomal protein L34)
- ARHGAP6 (Rho GTPase activating protein 6)
- BCAT1 (branched chain amino acid transaminase 1)
- SLCO1B3-SLCO1B7 (SLCO1B3-SLCO1B7 readthrough)
- EXT1 (exostosin glycosyltransferase 1)
- NFIA (nuclear factor I A)
- FNDC3B (fibronectin type III domain containing 3B)
- BAZ2B (bromodomain adjacent to zinc finger domain 2B)
- SNTB1 (syntrophin beta 1)
- BACE2 (beta-secretase 2)
- NDRG1 (N-myc downstream regulated 1)
- IER3 (immediate early response 3)
- TMEM123 (transmembrane protein 123)
- SAMD5 (sterile alpha motif domain containing 5)
- RAP1B (RAP1B, member of RAS oncogene family)
- PKP2 (plakophilin 2)
- SLC20A2 (solute carrier family 20 member 2)
- ARF1 (ARF GTPase 1)
- CCND1 (cyclin D1)
- NEBL (nebulette)
- SBF2 (SET binding factor 2)
- NRN1 (neuritin 1)
- CANX (calnexin)
- ZSWIM6 (zinc finger SWIM-type containing 6)
- RPS6 (ribosomal protein S6)
- CDK13 (cyclin dependent kinase 13)
- MBD5 (methyl-CpG binding domain protein 5)
- ANKRD17 (ankyrin repeat domain 17)
- BZW1 (basic leucine zipper and W2 domains 1)
- FAAH2 (fatty acid amide hydrolase 2)
- RPL26 (ribosomal protein L26)
